24hr ethanol
Rattus norvegicus, Enrichr library TG GATES 2020

Set type: genes differentially expressed in rat or human cells and tissues after a compound
Resource: https://toxico.nibiohn.go.jp/english/

Genes (61):
Ddx60 Tra2a Ier2 Dusp6 B3gnt2 Siglecf Tk1 Dhdds Ahsp Hes1 Nfil3 LOC100910424 Hnrnpu Ppara Rprm Mdp1 LOC102555400 Tusc3 Rhbdf1 Spink1 Psat1 Pspc1 Mcts2 Msh3 Xk
Cfap36 Hook3 St6galnac3 Pou6f1 Myo5c Jun Sin3a Pdk4 Rcan1 Atp12a Rsad2 Mab21l3 Slfn3 Bpgm Mx1 Dynlt3 Csad Champ1 Exosc3 Cmss1 Tmbim7 Nedd9 Ifit3 Rbm39 Cish
Stk25 Zfp593 Knstrn Gadd45g Gadd45a Ccnl2 Oas1a Fads2 Cxhxorf38 Bdh2 Usp18
